Morc2B Wt Ko Testes GSE103127 1
Mus musculus, Enrichr library RNAseq Automatic GEO Signatures Mouse

Study: GSE103127
Set type: genes differentially expressed between conditions of a GEO RNA-seq study

Up-regulated or higher (250):
Zbtb32, Apoc4, Hdac10, Pou6f1, Tmprss3, Plau, Smarcc2, C2cd4b, Gm10132, Gm10167, Zbed6, Gm8703, Safb, Gm10600, Gm17083, Tdrd1, Pkmyt1, Cma1, Gm3650, Syngap1, Adam28, Cdcp2, Chkb, Actl10, Cntrob,
Trim29, Gpr162, Acad10, Epb42, Ccdc61, Fbf1, CCL21C, Gtpbp2, Dus3l, Josd2, Asic3, Leng8, Hoxa9, Irf3, Mapk15, Gm14158, Ppp1r12c, Hoxb1, C2, Cds1, Prg4, Elfn2, Slc8a2, Akap8l, Gm7496,
Gm3883, Wfdc11, Slc9a5, Ercc2, Zswim8, Bloc1s2-ps, Tmc4, Gm14418, RP23-145I16.3, Tdrd9, Gm4045, Kif20b, Agbl5, Zfp512b, Gm5518, Dcdc2c, Adrm1b, Gm12879, AY074887, Tmem88, Gm14822, Gm17081, Gm12219, Gm2163, H2bc23,
Piwil1, Wdr54, Cfap74, Gpc2, Sned1, Gm5093, Pde1c, Cc2d2b, C4b, Slc3a1, Man2c1, AC149090.1, Gm43802, 4933412E24Rik, Adgrg7, Stap1, Ccdc18, Pwwp3a, Ift172, Bcl11a, Itgam, D830030K20Rik, Fbxl9, Skic2, Ypel1,
Rpl7-ps7, 1700086D15Rik, Gm20589, Phf1, Trafd1, RP23-417L14.6, Gm14862, Tll1, Dnah8, Pla2g4f, Cul9, Apoc1, Arhgef25, Gm21972, Gm13722, Dnhd1, Cenpe, Gm29394, Krt7, Piwil2, Stambp-ps1, Msh5, GM10717, Cchcr1, Spx,
Adamts6, Ddo, Snrnp70, Dnah7b, Ccl6, Nucb2, Fcna, Smpd5, Tnfsf13b, Zfp692, Ttll9, Gm8935, Nlrp1b, Dcaf15, Ddc, Prl8a1, Ager, Zfr2, Grin3a, Phkg2, Pfas, F2rl3, Rccd1, Myo15a, Gm13410,
Col11a2, Mbd6, Mroh2a, Rfx4, Upk1a, Cd59b, I0C0044D17Rik, Siglece, Adad2, Morc2b, Dmpk, Cplx4, Gm10709, Iglon5, Cib3, Scrt1, Mink1, Dnah14, H1f8, Tkfc, Cdc20b, Gm15951, Gm13302, Potefam3d, Rnf26rt,
Trim72, Pappa2, Ggnbp1, Retn, Gm10735, Dvl1, 4930515G13Rik, Reg2, Gm26620, Gstt2, Snx32, Gm42906, Rgl2, Gm37559, Tmc1, Gm13169, Spata31e4, Gm20605, Notch4, Ankle1, Hephl1, Gm9085, Frmd7, 1700006A11Rik, Atxn2l,
Impdh2-ps, Itgb2, Dtx3, Zfp968, Atp6-ps, Zfp750, Ttc21a, Chadl, Npepl1, Sf1, Naip2, Mx1, Lamb3, Actr5, Cfap44, 9330159F19Rik, Slc10a5, Gm8473, Alox15, Rpl17-ps5, Rpl27rt, Tcap, Sp7, Ccdc157, Kcnk10,
Xpo6, Cxcl3, Vmn2r30, Zfp579, Gm10601, F5, Kcnc3, A630073D07Rik, Tchp, Nlrp12, Safb2, Tmc2, Gm2427, Zscan5b, Pou2f2, H3f5, Gria4, Lat2, Mroh4, Lrrc71, Gm20656, Fgr, Gm28437, Chst1, 4930578G10Rik

Down-regulated or lower (250):
1700013H16Rik, 2810047C21Rik1, 2810408A11Rik, Aard, Acp5, Actr3-ps, Acyp2, Adnp, Aldh1a2, Alpi, Alx3, Anapc15-ps, Arf6, Arl15, Arxes2, AU015836, B630019K06Rik, Bcar3, Best1, Bhlhb9, Bnip3, Ca8, Ccdc71, Ccnb3, Cept1,
Chic1, Cidea, Clu, Cmpk1, Cnmd, Cpe, Crk, Ctag2l2, Ctnna2, Cul4b, Cxcl9, Cypt1, Dand5, Dcun1d1, Dipk2a, Dlx2, Dnajb6-ps, Dram2, Dsel, Dstn, Dynlt3, Ecrg4, Efhc2, Eid1, Eif3j1,
Eif5al3-ps, Elavl4, Erc2, F8a, Fa2h, Fem1b, Fgf13, Fmr1, Folr1, Fsip2l, Fstl3, Fthl17-ps1, Gabrb3, Galnt6, Gata6, Glb1, Gm10053, Cycs, GM10434, Gm10608, Gm12397, Gm12669, Gm12715, Gm13408, Gm14519, Gm16216,
Gm16378, Gm16405, Gm16425, Gm16867, Gm17954, Gm20760, Gm2098, Gm21451, Gm29216, Gm2956, Gm38247, Gm4294, Gm4732, Gm5422, Gm5619, Gm5620, Gm5934, Gm6397, Gm650, Gm6685, Gm6939, Gm7061, Gm7429, Gm773, Gm8206,
Gm8797, Gm9, Gnb1, Golm2, Gpr68, Gprc5b, Gsta4, Gstm7, H2bw2, Hal, Hao2, Hccs, Hey1, Hnrnph2, Hoxa2, Ifitm7, Il13ra1, Il17d, Irf2, Kbtbd7, Kcnj12, Kctd11, Klhl38, Ky, Lamp2,
Larp7-ps, Ldhb, Lgalsl, Limd1, Llph-ps2, Lrrc4, Magea13, Magea3, Magea8, Marcks, Mdga1, Mei4, Mgst1, Mmgt1, Mpv17l, mt-Atp6, mt-Atp8, mt-Co2, Myh4, Myh8, Myoz2, Nadk2, Nceh1, Neurod2, Nfil3,
Nhlh2, Nipsnap2, Nkrf, Nrip1, Otud6a, Pank1, Pank3, Pcgf3, Pcsk5, Pdcd5-ps, Pdcl, Phf6, Pip4p2, Pkdrej, Pla2g5, Podnl1, Pphln1, Pramel3a, Pramel3b, Pramel3d, Ptma, Ptp4a2, Qng1, Rab11a, Rab11b-ps2,
Rab5c, Rab6a, Rab8a, Rab9, Rap2a, Rap2c, Rbmyf7, Rbmyf9, Rdx, Rhob, Rhox3h, Ribc1, Rnf26, Rpe, Rpl14-ps1, Rpl23a-ps3, Rpl3-ps2, Rpl36a-ps2, Rps11-ps2, Rps12-ps9, Rybp, Sack1b, Sapcd1, Scara5, Slc10a3,
Slc10a4-ps, Slc14a1, Slc28a2, Slc2a1, Slc34a2, Smim10l1, Sox9, Spred1, Spring1, Sstr2, St3gal5, Stag2, Sumo2, Supt20-ps, Syn1, Taf7l, Taf9b, Tafa5, Tceal9, Me1, Tfg, Tlcd4, Tmem158, Tmem47, Tnfsf15,
Tpd52, Tpt1-ps6, Tspan18, Tubb3, Twsg1, Ubash3b, Upp2, Usp25, Uty, Vamp7, Vbp1, Vgll4, Vwa5b1, Xiap, Xk, Xlr, Ywhah, Ywhaq, Yy2, Zcchc13, Zfp148, Zfp422, Zfp455, Zxdb
